Organism: Homo sapiens
Source: Enrichr library LINCS L1000 Chem Pert Consensus Sigs
Set type: genes differentially expressed after treatment with a drug or compound
Resource: https://maayanlab.cloud/sigcom-lincs/#/Download

Up-regulated or higher (242):
TBC1D1 PLIN3 AZGP1 TMBIM1 COL4A6 PI3 WWC1 LRRC59 IRS1 NELL2 OSBPL3 HSPA8 KLK10 S100A12 GJA1 CCNA2 RND3 MT1E FLNC SLC9D1 FSCN1 CDC20 LAMC2 CDCA8 HMMR
FNBP1 ODC1 KIF14 ILK JPT1 MGLL IER3 S100A10 PRKAG2 MKI67 CENPE RGS10 CENPF TUBA4A TPM4 ASPM WDR1 PLK1 HACD1 GRB14 GAL CNN3 METTL5 GPRC5B PBK
CAPN2 PSRC1 CXCL2 MYBL1 PDLIM7 CDKN3 LEFTY1 CDA MALL ITGB4 MAP4K4 ALOX5AP LAMB3 DLGAP5 NT5E GAS2L1 HIGD1A SLAMF7 FSTL3 GABRP ANXA3 CXCL1 GSTO1 CD53 ACOT9
RHOC SOX9 CAV2 KRT17 FLNB ITGA5 GPRC5A GTSE1 KRT16 KIF20A ZYX EMP3 MT1M PPP3CA CCN1 ITGA6 YWHAH CDCP1 CAV1 COL4A5 IRAK1 CHRDL1 YWHAQ CAVIN1 APOBEC3B
UBE2S EPB41L2 AXL COCH CST7 PEA15 ZNF185 TFF1 CAB39 SPOCK1 CERK F3 DKK1 STK17A CKB SLC2A5 KRT5 CNN1 RARRES1 SFN BCAT1 MYOF CLIC1 TUBB2A BAG2
GTF3A DAAM1 ACTC1 GPSM2 DDX10 PODXL CDC123 CCNB1 KPNA2 LBR LPL S100A2 CSRP1 CDCA3 MAP7D1 KCNK1 TNFRSF12A INPP4B MICALL1 PIP DEPDC1 KRT81 DYNC1I2 CD151 BUB1
HOMER2 ANXA1 INHBB MT2A CCT6A COTL1 NDC80 MXRA7 KIF5B OXTR FXYD5 VAMP8 FERMT2 LTF FLNA PLEK2 CCNB2 GLIPR1 CXCL3 DES PLAUR ACTN1 CLIC3 MT1F ACTN4
CD9 TACSTD2 TM4SF1 MT1X AURKA CRYAB PALLD JCHAIN MYL9 CD59 MMP7 ANPEP MAP3K4 MYH9 PHLDA1 SLC39A8 ELOVL1 NEFH ITGA3 NFU1 PLK2 KRT14 MICAL2 CARD10 LIMS1
OLFM4 FOSL1 CALML5 LCN2 PRKCA SMTN GRIA2 RHOF P3H2 KLF6 MT1HL1 PTTG1IP NMU REXO2 JUN PLA2G2A LAMA3 SDC2 ETS1 MT1H MT1G TGFB1 IL4R SLPI POLR3G
SMS ST6GAL1 ACTG2 DLK1 TAX1BP3 SERPINB5 TLE1 BIRC5 TGFB1I1 TMEM158 LRRFIP1 TPM1 ALCAM CXCL8 PFKP FSTL1 HOPX

Down-regulated or lower (243):
UBE2A, MXRA5, TOMM70, ITM2A, HSPA6, UBR7, GUSB, TOP2A, HELLS, TMEM176A, ZFAND5, ATP1B1, LY6E, EED, BEX4, COL1A2, NISCH, IRF9, UCP2, LGALS3BP, SPRY1, CYB5A, ALDH5A1, NPIPB3, HOXC6,
PLTP, CHEK2, CYP4F3, GNPDA1, LUM, NQO1, TCIM, PSAP, TMEM176B, HADH, ZNF721, HLA-B, AMACR, MXI1, CBX5, ALDH1A1, COL5A2, GINS1, ASCL1, VCAM1, PDGFRL, MDFIC, KAT6A, TESC, EIF4EBP1,
TTC17, CXCL10, MYH10, OAS1, KLHL24, DTL, DDX11, CXCL9, CST3, AHCY, SFRP4, TM2D3, JMJD1C, AKR7A3, IGFBP5, SHMT2, COL3A1, BHLHE41, COL11A1, NUP210, SPARC, ID2, MCM5, GCH1, DDR2,
HBP1, KCNE4, DDIT3, CD302, ACTA2, DUSP2, GADD45B, KHDC4, DUSP6, ALDOC, RNF128, TMED10, PPM1D, SLC16A4, WEE1, THAP12, PPP1R3C, PDE4DIP, PCLAF, PSIP1, SLC2A10, IGFBP2, AHR, AKR1C1, NOTCH3,
INSIG1, AP3M2, PGD, ASPN, EPHX1, MAGED1, NCOA3, POSTN, MCM3, UNG, AKR1B10, TSC22D3, MIS12, HES1, ERGIC3, C1R, SCPEP1, ALDH3A1, TYMS, ECHDC2, RAD9A, NPIPA1, COMT, MCM6, COXFA4L2,
BMP7, DDIT4, PCSK5, GPNMB, DHFR, SMPDL3A, AKR1C2, PHGDH, MCM2, FBXW12, MYLIP, SESN1, ZSCAN18, CADM1, MCM4, HSPA1A, QPCT, AKR1C3, CDK1, HERPUD1, DUT, DCN, ASAH1, SKP2, TMPO,
CDK2, COL6A3, SH3YL1, KANSL2, DNAJB9, CCNE2, ALDH6A1, FOS, APLP2, HNRNPA1, DNAJB1, FOXJ3, ZWINT, NUSAP1, DEPP1, HILPDA, ADNP, DHX40, CDC45, THBS2, PCNA, SFTPA2, TRIM22, ROBO1, TMEM97,
MOAP1, FRY, MSMO1, HLA-F, TP53, RAD51AP1, IFITM1, LIG1, BGN, IFIT1, RRM2, SPINK1, PTPRD, SSPN, ATAD2, DACT1, ATP5MC2, GOLGA7, PRP4K, BANF1, CTSK, TOPBP1, DAPK1, RRAGD, TNFRSF11B,
MGP, USP1, ZNF432, TXNIP, ZNF160, AKR7A2, TOR1AIP1, C1S, MTHFD2, COL1A1, EIF4A2, TUG1, PAN2, ANKRA2, LONP2, UBE2C, PIK3R3, EGFL6, CPD, RNMT, HOXA5, SFTPB, STAT1, IFI44L, TRIB3,
NOP53, TENM4, F5, SCD, TM7SF2, CES1, SMARCA2, RFC2, PDIA6, KCNJ2, NET1, CTSA, GOLGA8A, PCK2, SERPINF1, IDH1, CHAC1, SULF1

Gene list: ABT-751
